LJI308_CHP-212
Homo sapiens, Harmonizome dataset Tahoe Therapeutics Tahoe 100M Perturbation Atlas

LJI308 perturbation in CHP-212 cell line (Tahoe Therapeutics)

Set type: drug perturbation
Association: gene-drug perturbation associations by differential expression of gene following drug perturbation
Measurement: gene expression by RNA-seq

Increased expression (100):
- VIM (vimentin)
- RPL23 (ribosomal protein L23)
- HNRNPA2B1 (heterogeneous nuclear ribonucleoprotein A2/B1)
- ZSWIM6 (zinc finger SWIM-type containing 6)
- GAPDH (glyceraldehyde-3-phosphate dehydrogenase)
- TLE4 (TLE family member 4, transcriptional corepressor)
- RPS3 (ribosomal protein S3)
- RPL37A (ribosomal protein L37a)
- AHNAK (AHNAK nucleoprotein)
- VCL (vinculin)
- EIF1 (eukaryotic translation initiation factor 1)
- ACTG1 (actin gamma 1)
- NPAS2 (neuronal PAS domain protein 2)
- RPS6 (ribosomal protein S6)
- HSP90AB1 (heat shock protein 90 alpha family class B member 1)
- DDX1 (DEAD-box helicase 1)
- RPL4 (ribosomal protein L4)
- TPT1 (tumor protein, translationally-controlled 1)
- DST (dystonin)
- LPIN1 (lipin 1)
- LRRFIP1 (LRR binding FLII interacting protein 1)
- B2M (beta-2-microglobulin)
- NPM1 (nucleophosmin 1)
- RPL26 (ribosomal protein L26)
- PDE4D (phosphodiesterase 4D)
- MACF1 (microtubule actin crosslinking factor 1)
- PABPC1 (poly(A) binding protein cytoplasmic 1)
- RPS12 (ribosomal protein S12)
- VMP1 (vacuole membrane protein 1)
- PKM (pyruvate kinase M1/2)
- LUC7L3 (LUC7 like 3 pre-mRNA splicing factor)
- HSP90B1 (heat shock protein 90 beta family member 1)
- DYNC1H1 (dynein cytoplasmic 1 heavy chain 1)
- TOP2A (DNA topoisomerase II alpha)
- AKAP12 (A-kinase anchoring protein 12)
- AKAP13 (A-kinase anchoring protein 13)
- PCBP2 (poly(rC) binding protein 2)
- FTL (ferritin light chain)
- RPL35A (ribosomal protein L35a)
- RNF213 (ring finger protein 213)
- TPM4 (tropomyosin 4)
- EXT1 (exostosin glycosyltransferase 1)
- PITPNC1 (phosphatidylinositol transfer protein cytoplasmic 1)
- SPTBN1 (spectrin beta, non-erythrocytic 1)
- BBX (BBX high mobility group box domain containing)
- RPS27A (ribosomal protein S27a)
- GBE1 (1,4-alpha-glucan branching enzyme 1)
- NAP1L1 (nucleosome assembly protein 1 like 1)
- CTNND1 (catenin delta 1)
- SRRM2 (serine/arginine repetitive matrix 2)
- RPL35 (ribosomal protein L35)
- RACK1 (receptor for activated C kinase 1)
- EEF2 (eukaryotic translation elongation factor 2)
- RPS8 (ribosomal protein S8)
- TMSB10 (thymosin beta 10)
- RPS27 (ribosomal protein S27)
- PTPRK (protein tyrosine phosphatase receptor type K)
- CENPF (centromere protein F)
- RPL7 (ribosomal protein L7)
- MYO1E (myosin IE)
- DSCAM (DS cell adhesion molecule)
- H3-3B (H3.3 histone B)
- RPLP1 (ribosomal protein lateral stalk subunit P1)
- HSP90AA1 (heat shock protein 90 alpha family class A member 1)
- LMNA (lamin A/C)
- PLOD2 (procollagen-lysine,2-oxoglutarate 5-dioxygenase 2)
- RPL13A (ribosomal protein L13a)
- ENO1 (enolase 1)
- PGK1 (phosphoglycerate kinase 1)
- S100A10 (S100 calcium binding protein A10)
- RPL31 (ribosomal protein L31)
- EIF3A (eukaryotic translation initiation factor 3 subunit A)
- FAM107B (family with sequence similarity 107 member B)
- SEPTIN7 (septin 7)
- LDHA (lactate dehydrogenase A)
- RPS29 (ribosomal protein S29)
- PPP1R15A (protein phosphatase 1 regulatory subunit 15A)
- RPS19 (ribosomal protein S19)
- DNAJC5 (DnaJ heat shock protein family (Hsp40) member C5)
- KDM3A (lysine demethylase 3A)
- LPP (LIM domain containing preferred translocation partner in lipoma)
- PCM1 (pericentriolar material 1)
- TRIB2 (tribbles pseudokinase 2)
- RPS17 (ribosomal protein S17)
- RPL38 (ribosomal protein L38)
- RPL37 (ribosomal protein L37)
- MYH9 (myosin heavy chain 9)
- RCOR1 (REST corepressor 1)
- RPS16 (ribosomal protein S16)
- APP (amyloid beta precursor protein)
- MED13 (mediator complex subunit 13)
- TPR (translocated promoter region, nuclear basket protein)
- KDM4C (lysine demethylase 4C)
- KPNB1 (karyopherin subunit beta 1)
- ITCH (itchy E3 ubiquitin protein ligase)
- ANXA2 (annexin A2)
- ARIH1 (ariadne RBR E3 ubiquitin protein ligase 1)
- RPL27 (ribosomal protein L27)
- CTNNA1 (catenin alpha 1)
- TOMM20 (translocase of outer mitochondrial membrane 20)

Decreased expression (100):
IGF2 LRFN5 PTPRD LSAMP PLAT MEIS2 GULP1 RPTOR ROBO2 ANGPT1 CADM2 NALF1 DNAH14 PLCB4 CEMIP NRP1 ZBTB20 CDH10 NREP ST6GALNAC3 SETD5 IGFBP5 TNRC6B ATRNL1 TRMT11
TET2 IGFBP3 DACH2 VCAN GPC5 COL4A5 RBMS3 AFF3 STXBP5 PHLDA1 BICD1 CDH2 MMP16 RGS5 MAPK10 TASOR2 KIF26B PSMD12 ADAMTS19 RNF145 ANKRD17 RSF1 NCAM2 ADARB1 VEGFA
KLHL5 IGFBP4 PTEN BCLAF1 GREM2 PROC SLC6A15 STC1 ACLY NCOR2 MLEC SEMA6D DGKH MTUS1 RAP1B PDIA3 TAPBP CNTN4 RPRD2 FBXL20 DDX46 ARID3A PRRC2B C1orf21 HAND2
TNFRSF19 CDH13 TBC1D16 RCOR3 RGS4 SOCS5 DDX17 PIAS1 ECHDC1 PRRX1 ZNF451 MIMS1 INSIG2 STARD13 ZFC3H1 DYNC2H1 CORIN PLEKHA5 RBPJ CUX2 CCND1 PACS1 HBS1L LOC102724023 FRMD6
